# LY-2874455

Organism: Homo sapiens
Source: Enrichr library LINCS L1000 Chem Pert Consensus Sigs
Set type: genes differentially expressed after treatment with a drug or compound
Resource: https://maayanlab.cloud/sigcom-lincs/#/Download

Up-regulated or higher (235):
TP53I3, C1RL, CRYBG1, GSDMB, AGBL5, BAMBI, APOD, TOX3, NOVA1, NT5E, SCUBE2, GREM1, PBX3, PNRC1, FAM171A1, RBM8A, NDUFB1, ADIRF, FUBP1, AQP1, CCL5, DDB2, FUT9, CRYAB, R3HDM2,
TPP1, GSTM3, COL9A2, ACKR3, MYB, PPL, CLU, FNBP1, TOB1, ANG, BHLHE41, FAM117A, MAOB, ALDH5A1, ALDH6A1, CDKN1A, SNCA, ARHGEF9, TSPO, COQ8A, CAMK2N1, MYL6B, NME4, CCN2, TSPAN4,
ABAT, PROM1, SCPEP1, TRIM29, MINDY1, SELE, KCNMB1, P4HTM, LTA4H, LTBP3, ATP5MC2, TMT1A, GLUD1, CST3, TPM2, NPC2, GAS1, PYCARD, LETMD1, PRPF4, ETHE1, PFKL, CDK14, LMOD1, ARID5B,
GPX4, CALCOCO1, TNFAIP2, PGLS, SLC5A6, MT1M, TPSAB1, NAV2, GLUD2, PIP, COG7, PLXNB1, PILRB, SPATA20, GRN, RARRES1, DHRS1, CITED2, SESN1, PERP, PAN2, RPS27L, ACSF2, DEFB1, MT1X,
MT1H, CES1, VWA5A, SCGB2A2, NFKBIA, MAOA, CYBA, PBX1, INSM1, MAP7, APBB2, SVIL, ANXA9, GOLGA8H, AHNAK2, CYFIP1, AMOTL2, RTN3, ADD3, SLC25A1, EIF4B, CDK5RAP3, STK26, MYO5C, GOLT1B,
LSM5, CYB5R3, SAMD4A, AP3S1, SNX1, FHL1, ARHGAP29, MT1F, AKR1C3, BBS1, ZFP36L2, AP1G2, TPD52, TRAPPC3, SCAND1, BEX1, LCN2, RALGPS1, MT1E, TF, APOC2, CFB, ALDH18A1, MZT2A, MYOF,
GPX1, ERBB2, RNF128, SERF2, GPX3, SH3BGRL, GAPDH, TPSB2, ZDHHC11, CD177, WDTC1, EFNA1, PRKACB, LANCL1, SSR4, WWOX, NIPSNAP1, ERBB4, CCNG1, DES, SORBS1, CHRDL1, EIF5A, MT1G, IKZF1,
MXI1, CUL4B, PIK3IP1, SNAP25, TMEM45A, NPDC1, ZNF423, ATP9A, CPE, ANXA4, KCNJ16, BLNK, ATRAID, KANK1, YPEL5, RNASE3, ZMYND8, HIGD2A, FABP4, HADHA, TTC39A, PHF20, TXNIP, CNN1, TP53,
CAMLG, PTGER4, OPTN, BCL11A, GOLPH3L, FCGBP, CRIP1, UCHL1, PRAF2, PDCD4, PPP1R3C, TAPBP, CFD, VPS51, EIF2S3, PIEZO1, CAV1, MT1HL1, TFF1, MMRN1, CES2, DNAJC12, IRS2, OGT, OFD1,
ASS1, PIK3C2B, DIPK1A, FOSB, BTG2, AMT, ACTG2, RPL36, PTP4A2, CXADR

Down-regulated or lower (244):
DNAJB1, CRK, ALDH1A3, SMC4, CYCS, CD163, PMEPA1, NPL, TMEM70, FOSL1, GSTO1, ADAM19, KPNA3, GRWD1, FGL2, CIT, TCP1, AMD1, PFKFB3, JPT1, REXO2, LDB2, HBEGF, GCLM, C1QB,
RGS4, GEM, TUBB4B, TRIB3, UCHL5, TBX2, NPY1R, NES, HOMER1, CDCA4, RFC3, CTSH, ALDH1A2, EFNB2, LRRC17, CALR, CD320, MBP, TMEM176B, TCF21, C1QA, CHST2, DLC1, HSPA1A, F2RL1,
PSMC6, LZTS1, WNT5A, SOAT1, C4BPA, PRMT3, IFI44L, DBF4, TNPO3, TUBA3D, C7, PDGFRA, ACSL1, EMP1, NAV3, HOXB6, MLLT11, ACP5, MTHFD2, SGMS1, POLR3G, GPR88, STAR, MX1, CDC6,
AURKB, CTNNAL1, SPARCL1, ARPP19, SLC20A1, PLAT, CYP11A1, TIMM9, ABHD3, NETO2, CENPF, IFIT1, CDC25B, GTF2A2, IL11, PLAUR, HS3ST1, THBS1, LMO4, MRPL15, DENND1B, MRGBP, PPP2R3C, LUM, PHLDA1,
NRP1, UCK2, CDC20, F3, IL1R1, CHST11, TIMM17A, SFTPA2, PSMD12, ISLR, JAG1, PTPN13, ASNS, CYP17A1, IFIT3, HSPH1, EGR2, SLC47A1, ABCC5, NAA15, POLE2, NUDT9, PBK, CDKN3, HSPA6,
SAMSN1, ADGRF5, DOCK4, CDH11, HMBS, FZD2, GABPB1, ZNF586, LY6E, EGR3, RBP1, HOXB7, AMMECR1, PHLDA2, RAB20, TGFBI, LAMP5, TXNDC9, TUBB3, BHLHE40, GINS2, CCT6A, RHOBTB3, WT1, CHORDC1,
MICAL2, POLR3K, APOBEC3A, SNAI2, TFAP2C, CNOT4, TPM4, HERPUD1, TLR4, SRPX2, TSPYL5, MMP14, CCNB1, CENPU, IGFBP4, MICU2, S100A2, SFRP4, SLIT2, HSP90AA1, PSMA3, CADM1, INHBA, OLFML2B, ALPL,
SPTAN1, RNASE1, BTBD3, TFRC, UBE2S, RUVBL1, DSE, CLEC7A, RIN2, F13A1, ING2, SCGB1A1, SMYD2, XAF1, TACSTD2, DKK1, SNRPB, MAPK6, ENC1, HEY1, PSMD11, GALNT3, CD14, CYP1B1, CYREN,
PLXNA2, RRP15, TMPO, DDIT4, DLGAP5, CD55, IL13RA2, RGS2, CALCA, FABP5, DNAJA1, IFI44, EVI2A, RSAD2, UPP1, HMOX1, CACYBP, KIF14, EREG, UAP1, ARHGDIB, VLDLR, GLRX2, ADAM9, TMEM165,
TSEN2, TEFM, LAPTM4B, IFI16, EIF5, TSPAN5, PLXNC1, MREG, CFI, TAX1BP3, ISG15, SLC7A11, MET, ODC1, BST2, EDNRB, CCR1, NEK2, MCL1
